Organism: Homo sapiens
Source: Enrichr library LINCS L1000 CRISPR KO Consensus Sigs
Set type: genes differentially expressed after knockdown, knockout, mutation or overexpression of the named gene
Resource: https://maayanlab.cloud/sigcom-lincs/#/Download

Up-regulated or higher (247):
ABHD4, ACKR3, ACTA2, ACTB, ACTN1, ADAM10, ADM, AEBP1, AHNAK2, AKAP8L, AKIRIN1, ALDH1A3, ARAP2, AREG, ARHGAP32, ARMCX3, ARPP19, ASPN, ASS1, ATF3, B3GNT2, BACE2, BAX, BEX4, BIK,
BTN3A3, C1QB, C1R, C1S, CA2, CADM1, CARHSP1, CASP1, CASP3, CASP4, CASP7, CCL21, CCN1, CCN2, CD14, CD59, CD72, CD81, CD93, CD99, CDKN1A, CEMIP, CHST15, CLCA2, CLDN10,
CLDN7, CLEC2B, CLU, COL10A1, COL11A1, COMP, CP, CRK, CSNK1E, CXCL10, CXCL9, CYB561, DEFB1, DNTT, DSE, EFNA1, ELK3, EMX2, ENAH, ERG, F2R, F2RL1, FAP, FBXO2, FCGBP,
FCGR2A, FGFBP1, FSCN1, FXYD5, GAB2, GALNT2, GAS1, GBP1, GCH1, GMDS, GNAI2, GPR137B, GREM1, GSTP1, GUCY1A1, HLA-B, HLA-C, HLA-F, HP, HSD17B11, HSPA6, HSPB1, IER5, IFIT3, IFITM2,
IFITM3, IGFBP2, IGLL1, IKZF1, IL10RB, IL15RA, IL1B, IL32, IL36G, INHBA, INSR, ITGA6, ITGB2, JUND, KCNQ1, KIF3B, KLF6, KLF7, KLK10, KLK5, KLK6, KLK7, KLK8, KMT2A, KRT14,
KRT16, KRT7, LAGE3, LAMB3, LAMC2, LAMP3, LAP3, LAPTM5, LBH, LEF1, LMO2, LRPAP1, LRRFIP1, LY6D, LY96, LYPD1, MAFB, MCL1, MEF2A, MFAP5, MICB, MLXIP, MMP12, MUC5B, MVP,
MXD4, MXRA5, MYH10, MYO6, NNMT, NUSAP1, OGDHL, OLFML2B, OXA1L, PBX3, PCLAF, PDZK1IP1, PERP, PI3, PIP, PLAAT3, PLAU, PLIN3, PLXNC1, PODXL, POLD4, POU2AF1, PRDX1, PRKD2, PSAP,
PSCA, PSMB8, PSMB9, PXDN, RAB11FIP1, RAB9A, RARRES2, RCAN1, RHOD, RUNX1, RUNX3, S100A2, S100A7, S100A8, S100A9, SC5D, SCNN1A, SDC1, SEMA4D, SERPINB5, SERPING1, SFRP4, SFTPB, SKAP2, SLC25A6,
SLC31A2, SLC35E1, SLC39A8, SLC7A11, SLPI, SMCO4, SOX4, SPINK1, SPON1, SPON2, SPRR1A, SPRR1B, SPRR2B, STAB1, SULF1, TACC1, TACSTD2, TAGLN, TAP1, TCTA, TH, THBS1, THBS2, TIMP3, TMEM45A,
TNFAIP3, TNFRSF10B, TNFSF10, TNFSF13, TPM4, TRIM29, TUBA4A, TUFT1, TWF2, TYRP1, UBE2L6, UCP2, VCAN, VDR, VPS37B, YBX3, YIPF5, ZKSCAN1, ZMAT3, ZNF264, ZNF706, ZNF91

Down-regulated or lower (241):
ZBTB20, ARL4A, DLK1, PARM1, PER3, IL17RB, PPP1R9A, SCGB1A1, ARNT2, GLRX2, PRAME, MAOA, SAXO6, ABCG2, WFDC1, TSC22D3, SYT1, HLA-DQA1, PTPN4, NELL1, RNASE2, MBOAT7, TENT5A, COL21A1, SCGB1D2,
TBC1D31, NTRK2, ABHD6, TRPS1, KRT19, ELANE, ARHGAP29, OLFM4, SVIL, TM4SF4, NFATC3, LGALS3, AADAC, APOBEC3B, TMEM158, CTNNA2, DCLK1, KLHL23, PGAP3, CLCA1, AKAP7, ZBTB18, AZU1, TFF3, SLC15A2,
GALC, ZBED8, IGFBP1, ZNF184, GPRASP1, PMS1, HK2, EIF1AY, PEG3, SSX2IP, P3H2, ZDHHC11, MATN2, PPOX, PRTN3, HOMER2, SMYD2, PRSS21, DNAJA3, TDP2, GTF3A, MAOB, SLC16A4, BASP1, KDM5D,
TSPAN7, CNPY3, PLCB1, TEX30, SI, ACSM3, SNAP25, FBXO5, SERPINA3, SETD6, PAGE4, SFRP1, ARG2, CLC, KAT2B, AQP9, GABRP, GFAP, MXI1, MLPH, PCOLCE2, CCNB2, PDZRN4, CDC42EP3, CD302,
FOXA1, FXYD6, ABCA5, WIF1, CHN2, NELL2, FKBP4, ASNS, PRKCA, TPSB2, LGR5, MS4A3, SMYD3, ALDH5A1, SLC17A7, MTMR2, PTX3, PGAP1, LRRC17, RPS6KA5, DBF4, PDE4D, COL2A1, PPP1R3C, MGAM,
COL4A5, KCNJ16, PCLO, MAGOHB, KCNAB1, PLAC8, RPS4Y1, CSAD, BMP5, CDH10, UAP1, HDAC4, CDKN2A, TLK2, BCHE, GREB1, ZNF804A, BPI, APOB, MSH2, MYBPC1, GRIA2, SORD, NPY1R, TCEAL2,
NCAM1, CEACAM8, SLC16A1, NOL11, GCLC, ATP1A2, GAD1, HLF, NUDT11, CST3, ZNF532, EDNRA, ALDH6A1, WNT5A, CFD, AOC1, PAK1IP1, DEFA4, OPN3, CUX2, NDP, JCHAIN, CHP1, SDHAF3, TNNT1,
CCP110, MAD2L1, SLC25A13, DYNC1I1, BEX1, PDE8B, MSMB, TMEM35A, KRT15, NEFH, TIPRL, MOK, PBX1, ENC1, TPSAB1, POLE2, GABBR1, NFAT5, PPP3CB, MYBL1, DCK, PTGDS, CRYM, BCAS1, CDK13,
NPTX1, TOGARAM1, SLC14A1, NOTCH2, FGR, BID, EDN3, PDGFC, OGN, TXNIP, SRGN, NR1D2, MKKS, HERPUD1, TFPI, ZNF589, SRSF7, PIN1, PTN, FAM234B, MT1M, DDX10, STAR, SCN3A, ADAM22,
AKR1C3, PTGER2, DLX5, LMO3, PLA2G4A, EIF5A, RHOT1, LMO4, CCK, MT1F, TBX3, CD177, MTCL1, TMEM100, RAD54B, ZBTB35

Gene set: PIGW
